Organism: Rattus norvegicus
Source: Enrichr library TG GATES 2020
Set type: genes differentially expressed in rat or human cells and tissues after a compound
Resource: https://toxico.nibiohn.go.jp/english/

Genes (98):
Cib2, Cavin2, Xiap, Nceh1, Gbp7, Dtx4, Cyp8b1, Trim26, Angptl4, Sult2a6, L3mbtl3, Pde4b, Nox4, Lgalsl, Rnf8, Il1r1, Tfrc, Zfp467, Cyp7a1, Slc10a2, Hacl1, Pptc7, Pabpn1, Asns, Edil3,
S1pr2, Rragd, Obp3, Alas1, G0s2, Tent4a, Wasf1, Mup4l1, Irf6, Aspm, Lox, Psat1, Rnf113a2, Tomt, Pank2, LOC102554026, Wwc1, Rtn4rl2, Ifit3, Farp2, Ccn2, Cpt1a, Mx2, Fgf21, Kmt2e,
Rnf144a, Thoc5, Lpin2, Elovl6, Xpo1, C5h1orf210, Cyp26a1, Krt79, Zdhhc23, Id4, Foxa3, Vav2, Stbd1, Khnyn, Fxyd2, Atosa, Cyp26b1, Arhgap6, Fam13a, S100a9, Ect2, Por, Bcar3, Sash1, Stac3,
Tsku, Ccng2, Pcp4l1, Klf11, Pdp2, Noct, Tom1l2, Bub1, Thbd, Vasn, Nfe2, Slc22a8, Atp1b1, Bcar1, Slc38a2, Lin7a, Pclaf, Itga6, Coq10b, Frmd6, Pdzrn3, Dnajb6, Mki67

Gene set: 3hr tolbutamide
